Hepatitis C virus_human_CD4+ T-lymphocytes_GDS4880_microbe:118
Homo sapiens, Enrichr library Microbe Perturbations from GEO

Study: GDS4880
Set type: genes differentially expressed after infection
Resource: http://www.ncbi.nlm.nih.gov/geo/

Up-regulated or higher (376):
ABCA1 ACOD1 ACP5 ACSL1 ACVR2A ADAMDEC1 ADM ADRB2 ADTRP AHRR AMPD3 ANKRD22 ANKRD33B APOBEC3A APOL6 AQP9 ARFGAP3 ARHGEF10 ARL5B ARL8B ASAP1-IT1 ASNSD1 ATP13A3 ATP1B1 ATP2B1
ATP2B1-AS1 BASP1 BATF3 BCL2A1 BET1 BIRC3 BPGM BST1 C11orf96 C14orf119 C3AR1 CA13 CA2 CARD16 CASP1 CCL2 CCL20 CCL3 CCL4 CCL7 CCRL2 CD200 CD40 CD55 CD58
CD83 CD93 CDC23 CDC42 CDC42EP3 CDK1 CDO1 CENPC CENPQ CES1 CFAP20 CFAP210 CH25H CLEC2B CLEC4E CLEC5A CLIC2 CLIC4 COXFA4L3 CRTAM CSF2 CSF3 CTH CWC22 CXCL1
CXCL10 CXCL11 CXCL13 CXCL2 CXCL3 CXCL8 CXCL9 CYP1B1 CYP51A1 CYRIA DAPK1-IT1 DDX3Y DEFA3 DEFA4 DENND5A DKFZP566F0947 DLK1 DMXL2 DNAAF1 DNAJB11 DNAJB4 DNAJB6 DNAJC3 DRAM1 DUSP10
DUSP6 E2F7 EAF1 EGR3 EHD1 EIF1AY EIF4E ELOC EMC2 EMP1 EPB41L3 EREG ESF1 ETS2 F3 F8 FBP1 FCGR1BP FCGR1CP FFAR2 FGFBP2 FNIP2 FRMD6 FRMD7 G0S2
GAB2 GAS2L3 GBP1 GBP1P1 GBP2 GBP5 GCH1 GEM GIMAP7 GJB2 GNLY GPR132 GPR183 GPR84 GSDME HBA1 HBB HIVEP1 HLA-DRB3 HMGCR HMGN2P46 HPR HSPA5 HSPH1 HYMAI
ICAM1 IER3 IFIH1 IFIT2 IFIT3 IFNB1 IFNG IFNGR2 IGSF6 IL18 IL1A IL1B IL1R1 IL1RAP IL1RN IL23A IL36G IL6 IL7 INO80C INSIG1 IRAK2 IRF1 IRF8 ISLR2
ITGAV JARID2 KCNJ2 KCNJ2-AS1 KCTD21 KMO KRABD4 KRT10-AS1 KRT23 KYNU LACC1 LAIR2 LAMB3 LCN15 LGALS3 LHFPL2 LINC00515 LINC00929 LINC01093 LOC100129917 LOC100133660 LOC100288675 LOC100288781 LOC100289049 LOC100506098
LOC100506130 LOC100506762 LOC147004 LOC285628 LOC286087 LOC644656 LOC653513 LOC729218 LOC731424 LRRN3 MAD2L1 MAFF MANF MAP2K3 MAP3K7CL MAP3K8 MAP4K3 MAPK6 MARCKS MERTK METRNL METTL18 MFSD2A MGLL MIR155HG
MIR570HG MIS12 MN1 MORF4 MRC1 MRPL39 MRPL42 MRPL50 MSC MSMO1 MTMR11 NAMPT NAT1 NCF1 NCF1C NCR3LG1 NEURL3 NFKB1 NFKBID NFKBIZ NINJ1 NIPAL4 NIPSNAP3A NLRP3 NRAS
NRIP3 OASL OLR1 OSR2 PDE6H PDP1 PHLDA1 PLA1A PLA2G4A PLAUR PLEK PLEKHA2 PLEKHF2 PLGLA PMAIP1 PMEPA1 PNP PNPLA8 POMP PPIF PPIL1 PRG2 PSTPIP2 PTAFR PTGS2
PTX3 QPCT RAB12 RAP2C RAPGEF2 RBBP8 RBM47 RGPD1 RGPD6 RIN2 RIPK2 RNASE6 RNF141 RNF144B RNF19B RPA3 RPS26 RPS4Y1 S100A12 S100A9 SAMSN1 SAT1 SCHIP1 SDC2 SDC4
SDF2L1 SEC22B SERPINB10 SERPINB2 SERPINB8 SERPINB9 SERPINB9P1 SERPING1 SESTD1 SFR1 SGMS1 SGMS2 SIAH3 SLAMF7 SLC12A7 SLC25A37 SLC2A6 SLC43A3 SLC7A5 SMIM3 SMN2 SNAPC1 SNRNP27 SNX10 SNX9
SOD2 SPATA46 SPECC1L SPHK1 STARD4 STARD8 STAT1 STK26 SWAP70 SYNPO2 TANK TARS1 TBC1D12 TBC1D8 TBK1 THAP9-AS1 THBS1 THOC3 TJP2 TLR2 TLR4 TLR7 TLR8 TMED7-TICAM2 TMEM140
TMEM156 TNF TNFAIP6 TNFAIP8 TPRA1 TRAT1 TREM1 TRIP10 TRMT6 TUBB6 TVP23B TXLNGY UBE2J1 UBTD2 UPB1 USP32P2 USP9Y VMP1 VSTM1 WARS1 WDR74 ZC3H12C ZEB2 ZNF267 ZNF420
ZNF674-AS1

Down-regulated or lower (224):
A2M-AS1, ABCB1, ABHD14A, ADGRD1, AGO3, AKT3, ALDH8A1, AMPD2, AMZ2, ANK1, ANKRD36C, ARL6IP5, ARRDC4, ATP23, ATP6V0E2, ATP8A1, ATPAF1, ATXN2, BRD3OS, BRI3BP, C12orf60, C8ORF60, C9ORF38, CBFA2T3, CCDC107,
CCDC92, CCNG2, CCR10, CCR6, CCR9, CD27, CDKN1C, CERK, CIPC, CLCN3, COL6A3, CORO2A, CRIM1, CRIP2, CTSW, CUTALP, CYAT1, CYB561D1, CYFIP2, DAAM1, DROSHA, DZIP3, EIF3CL, ELOVL4, EPB41L5,
EVA1C, F13A1, FAM117A, FAM171A1, FAM78A, FAM85A, FBLN5, FLJ38379, FLJ41455, FMNL1, FNBP1L, FOS, FOSB, FRG1BP, FUCA1, FZD6, GADD45G, GAGE1, GALM, GALNT10, GNPAT, GUSBP15, HACD2, HEATR5A, HHEX,
HINT3, HLA-DQB1, HLA-DRB4, HLF, ID1, ID2B, IGHG2, IL18R1, IL4I1, INAFM2, INPP5E, ITGB7, KAT2B, KCNQ5, KDSR, KIF23, KIF5C, KIT, KLF4, KLRC1, KLRC3, LGALS2, LHX4-AS1, LMO2, LOC100127972,
LOC100129550, LOC100132741, LOC100287024, LOC100287497, LOC100288693, LOC100288939, LOC100505501, LOC100505656, LOC100505956, LOC100506162, LOC100507273, LOC100509683, LOC153577, LOC153684, LOC200772, LOC284336, LOC285147, LOC285768, LOC286272, LOC338620, LOC440149, LOC648556, LOC729162, LOC729732, LOXL1,
LOXL1-AS1, LRFN3, LTK, MAP4K1, MARCHF1, MAST3, MEF2C, MEGF9, MFHAS1, MICA, MICAL1, MRNIP, NAPSB, NBEA, NCAPG2, NUMA1, OVOS2P, P2RY13, PCYOX1, PDK4, PIK3C2B, PJVK, PLCG1-AS1, PLEKHF1, PNMA1,
POFUT4, POLR2J2, PRKXP1, PROK2, PTPN13, PTPRN2, PYGM, RANBP9, RASA4, RBL2, RFPL3S, RFX3, RGS19, RNF182, RPH3A, RPS16P5, RPS2P45, RPS6KA1, RTN1, RUNX1-IT1, SAC3D1, SAP30L-AS1, SCAI, SCAPER, SCRN1,
SERPINB6, SIMC1, SLC35E2A, SND1-IT1, SNX7, SOCS2, SOS1, SOS1-IT1, SRGAP2, ST8SIA1, STAT6, STK31, STN1, SULT1A1, SULT1A2, SYNC, TAPT1-AS1, TBC1D24, TBC1D3H, TCF7, TKTL1, TM6SF1, TMEM170B, TMEM176A, TMEM176B,
TMEM86B, TNFRSF25, TPPP3, TRIB2, TSPAN18, TSPAN32, TSPOAP1-AS1, TSPYL5, TTC9, UBASH3A, UNG, UST, VSIR, WBP1L, WDR86, WDR86-AS1, XIST, ZBTB16, ZMAT3, ZNF439, ZNF514, ZNF792, ZNF827, ZSCAN29
